Organism: Homo sapiens
Source: Enrichr library LINCS L1000 Chem Pert
Set type: genes differentially expressed after treatment with a drug or compound
Resource: https://clue.io/

Up-regulated or higher (59):
GRTP1, P4HA2, C1orf35, CYP2U1, HNF4A, POGLUT2, DUT, ATP2B4, EIF4G3, DKC1, ATP2B3, SFN, ACTL7A, CLDN15, SHTN1, TWF2, ARHGEF6, UTP25, ATP6V0A1, IMPG1, LITAF, PTK2B, GMPPA, BRAP, TIPARP,
ITIH4, HNRNPH2, DCTN5, PAF1, ANKRA2, AICDA, C6orf62, KIF25, KLF3-AS1, QTGAL, ARIH1, CYP51A1, CRBN, G6PC2, NFX1, LINC00115, RAB5A, PDE6G, RAP2A, ABHD2, PMVK, GNG5, SLC25A4, NUDT7, HCG4B,
APBA1, GMFB, SLC14A2, EPOR, SLC37A4, CCNH, CLTB, BMP10, FASTKD1

Down-regulated or lower (64):
- CASKIN2 (CASK interacting protein 2)
- ATP2B1 (ATPase plasma membrane Ca2+ transporting 1)
- ZNHIT2 (zinc finger HIT-type containing 2)
- ASMT (acetylserotonin O-methyltransferase)
- HOXB8 (homeobox B8)
- CXCR4 (C-X-C motif chemokine receptor 4)
- ST8SIA3 (ST8 alpha-N-acetyl-neuraminide alpha-2,8-sialyltransferase 3)
- SKP1 (S-phase kinase associated protein 1)
- AGXT (alanine--glyoxylate aminotransferase)
- RAB11FIP2 (RAB11 family interacting protein 2)
- TICAM1 (TIR domain containing adaptor molecule 1)
- JADE2 (jade family PHD finger 2)
- GNL3L (G protein nucleolar 3 like)
- PDE3B (phosphodiesterase 3B)
- CHD8 (chromodomain helicase DNA binding protein 8)
- KCNJ16 (potassium inwardly rectifying channel subfamily J member 16)
- RAI14 (retinoic acid induced 14)
- XBP1 (X-box binding protein 1)
- TALDO1 (transaldolase 1)
- DDX19A (DEAD-box helicase 19A)
- IL16 (interleukin 16)
- B9D2 (B9 domain containing 2)
- MFNG (MFNG O-fucosylpeptide 3-beta-N-acetylglucosaminyltransferase)
- DBP (D-box binding PAR bZIP transcription factor)
- STX1A (syntaxin 1A)
- KDM4B (lysine demethylase 4B)
- PPIA (peptidylprolyl isomerase A)
- ARSD (arylsulfatase D)
- GJD2 (gap junction protein delta 2)
- GNPDA1 (glucosamine-6-phosphate deaminase 1)
- HESX1 (HESX homeobox 1)
- ARMH3 (armadillo like helical domain containing 3)
- GUF1 (GTP binding elongation factor GUF1)
- CDK5RAP3 (CDK5 regulatory subunit associated protein 3)
- TAF6 (TATA-box binding protein associated factor 6)
- DNTTIP2 (deoxynucleotidyltransferase terminal interacting protein 2)
- ID4 (inhibitor of DNA binding 4)
- TANC2 (tetratricopeptide repeat, ankyrin repeat and coiled-coil containing 2)
- CD63 (CD63 molecule)
- ZNF783 (zinc finger protein 783)
- ANK2 (ankyrin 2)
- IL22RA1 (interleukin 22 receptor subunit alpha 1)
- CLEC7A (C-type lectin domain containing 7A)
- CERS4 (ceramide synthase 4)
- ACAA1 (acetyl-CoA acyltransferase 1)
- HEY1 (hes related family bHLH transcription factor with YRPW motif 1)
- NPAS2 (neuronal PAS domain protein 2)
- INPP1 (inositol polyphosphate-1-phosphatase)
- PPFIBP2 (PPFIB scaffold protein 2)
- ITGB5 (integrin subunit beta 5)
- RADX (RPA1 related single stranded DNA binding protein, X-linked)
- ANKHD1 (ankyrin repeat and KH domain containing 1)
- HDC (histidine decarboxylase)
- GRM5 (glutamate metabotropic receptor 5)
- EIF4B (eukaryotic translation initiation factor 4B)
- PHKB (phosphorylase kinase regulatory subunit beta)
- PIN1 (peptidylprolyl cis/trans isomerase, NIMA-interacting 1)
- BLOC1S1 (biogenesis of lysosomal organelles complex 1 subunit 1)
- AAK1 (AP2 associated kinase 1)
- BBIP1 (BBSome interacting protein 1)
- DMP1 (dentin matrix acidic phosphoprotein 1)
- CD7 (CD7 molecule)
- HIP1R (huntingtin interacting protein 1 related)
- CDKN1A (cyclin dependent kinase inhibitor 1A)

Gene list: CPC006 NCIH2073 6H-ct-200783-10.0
